Organism: Homo sapiens
Source: Harmonizome dataset LINCS L1000 CMAP Chemical Perturbation Consensus Signatures
Set type: small molecule perturbation
Association: gene-small molecule associations by differential expression of gene following small molecule perturbation
Measurement: gene expression by L1000 assay

Increased expression (197):
MRPL40, SNRNP25, IFIT1, TYROBP, ISG15, AOC4P, BLM, SKP2, DES, RSAD2, FCER1G, ENDOD1, ACTG2, HEXIM1, VASH1, DPF3, RNGTT, CSF1R, UQCR10, MVB12B, PTTG1, COX6A1, ASNSD1, PDLIM3, KIF20A,
ORC3, FAU, ACTR5, C1orf54, POLR2L, CUL2, DSCC1, UBAC1, ERCC6L, MYL1, MRPL39, TRAPPC4, RITA1, CTSW, APOC2, CXCL10, COX7A2L, MNDA, CNN1, MGAT4A, UGT2A3, IFI6, NDUFA1, COL8A2, ECE2,
AGO3, GID8, VAMP5, POLR1D, POLR2C, HMMR, CCNT1, CPE, NDUFS3, NPRL2, MRPL22, MYL4, CCDC28B, CHRNA1, MYOG, ACHE, SHQ1, NDUFB8, RFC5, RGS9, TIMM10, PLPBP, REG1A, TXN2, SLAMF8,
OR1F1, ATP5MJ, FXYD1, TREM2, SETD3, APAF1, COX8A, IL1RAP, PSMC2, SHROOM2, CSTF2, HTR6, RPS28, CEP104, CD101, MYF5, SNAP29, HSPA14, USP18, RGS19, LOC100130331, NINJ2, S100B, CCDC15, NDN,
CSNK1A1, C19orf53, GPR65, OAS1, SLC25A12, ATOX1, ADCY8, REEP2, CCL5, H2BC3, SLC2A5, NUBP2, PLN, PTTG3P, IFIH1, HOXD13, MYOD1, SRRD, LDHC, AIF1, CDC27, CNPY4, ASPN, TERF2IP, FYB1,
EPCIP, DCAF13, SULT4A1, XYLT1, SUCLG1, AURKA, GLT8D2, RIN2, CHUK, SOSTDC1, KEL, SDS, ARL3, SEC14L5, TMEM14A, MMP9, SMG8, NTAN1, NAT1, ARMC8, NDUFA7, SENP5, ABCB9, SERPINF1, DYNLRB1,
BBS4, CYBB, HUNK, RAB20, CLN5, POLB, GZMK, LDAF1, PSMD12, OTULINL, PRUNE2, MED9, PTPRN2, CD160, UBR7, GNA11, PFDN1, STARD13, MAP3K13, HCRTR2, MPHOSPH9, CNNM4, HLA-DRB1, COX17, PIN4,
NDRG3, GRAMD1C, IGSF6, SCN2B, NKG7, SPIB, SLC17A1, SCGN, KIR2DS4, LINC02249, IFIT5, CST7, MRPL35, CORO1B, ATAD2, LRCH1, UFD1, ABCB7, TFB1M, SLC45A2, PARM1, BBX

Decreased expression (199):
RBM6, CLASRP, DENND4B, HNRNPDL, CAMTA2, ARID5B, SEMA3C, RGL2, NEAT1, CLK2, CTCF, MCL1, PLEKHA6, PLXNB1, PODNL1, GABBR1, DGKA, GNPDA1, PLEKHS1, BAZ2B, RBM5, GTPBP2, CTC1, ABCF1, VCPKMT,
DAPP1, MAN2C1, SGSM2, SRRM2, AMIGO2, SPTBN2, NCBP3, ARHGEF11, SETDB1, IVNS1ABP, HNRNPH3, LUC7L, TRIB1, SLC7A11, MUC1, PEA15, PPRC1, TCP11L1, ADAMTSL4, C1orf56, SLC4A2, TMEM8B, PIM1, WDR6, ARHGEF2,
USP3, PGGHG, CBS, IER3, EWSR1, MYC, TSC22D3, PDXK, LDLR, ZNF146, ZNF701, LRFN3, C14orf93, PLK3, EFS, AP1G2, ADGRG1, MAP3K9, METTL25B, RUFY1, PHACTR4, AKT1, TAOK1, IGF1R, PKM,
BHLHE40, XBP1, IRF4, PILRB, RPL10, TJAP1, NUDC, RBM26, SMARCC1, FMNL1, S100A2, PLCB2, CDK5RAP3, NFATC2IP, C1QL1, TMEM268, SPMAP2, PGAP6, WIZ, TGOLN2, GTF2H4, FLII, CCNI, HSP90B1, SPCS3,
B4GALNT1, SMG9, KCNN4, WLS, KLF6, ZNF208, PCNX2, DMC1, TSPAN3, ARHGAP45, TTC9, NAB1, BRD7, SERPINE1, NUCKS1, FXYD5, KHNYN, SOX4, CAMK1D, MYBBP1A, TAF1C, HMGCS2, GSDME, NOL8, SRSF6,
STXBP5L, IDUA, MALL, ARAP3, TMEFF1, ARL4A, EFNB3, TAGLN2, TNK2, SMIM14, NPIPA1, LIG3, DOCK6, ITGA10, SHMT2, CETN3, TPTE, NBEAL2, HSPA6, TBL2, NOP53, ZKSCAN7, PTHLH, AVEN, NOAZFP,
PIGO, HSPA5, FHIP2B, MICALL1, MAL, SCMH1, GOLPH3, ABCA5, TCHH, DLL3, TPR, NUCB2, GRB14, ITPR3, ADH7, BRD1, SLC30A9, CBX1, BCKDK, EPS8L2, DPYSL2, NADK, SEC63, FEZF2, PGRMC2,
POMT2, PKD1P1, METTL9, SON, TSR1, VGLL3, PAX1, TAB2, CIZ1, PRRC2C, ATP9B, HNRNPU, NEDD9, ADAM17, GRAMD2B, AACS, HNRNPH1, PER1, MID1IP1, EMSY, RRBP1, INHBB, TWIST1, ABCC10

Set: BRD-K05804651
